Organism: Homo sapiens
Source: Enrichr library Sciplex Drug Perturbation Signatures 2025
Set type: genes differentially expressed after treatment with a drug or compound
Resource: https://jaspar.elixir.no/

Up-regulated or higher (500):
AAMDC ABCB8 ABHD18 ABHD3 ABHD5 ACBD3 ACO2 ACSL3 ACVR1 ADAM10 ADCY7 ADD1 ADNP AFF4 AFG2A AHCYL1 AIG1 AKAP10 ANGPT1 ANK3 ANKRD13C ANO10 AOPEP ARHGAP12 ARHGAP21
ARHGAP6 ARHGEF12 ARID1A ARID1B ARID4A ARIH1 ARL15 ATAD3A ATG5 ATG7 ATP2A2 ATP6V1D AVL9 BABAM2 BAZ1B BCAT2 BCLAF1 BIRC6 BLZF1 BMP2K BRWD1 CALR CASP2 CATSPERB CBFB
CBX5 CCDC85B CCND3 CCS CD46 CD55 CDH12 CDK13 CDK17 CDK19 CEP120 CEP170 CEP350 CHCHD3 CHD4 CHST11 CIRSR CLASP2 CLPTM1 CNNM2 COG3 COG4 CPQ CPSF6 CRK
CRY1 CTSB CTSC CYTH3 DAND5 DAPK1 DCBLD2 DDX1 DECR1 DESI2 DGCR8 DHCR7 DHX29 DLG1 DNAAF9 DNAJC3 DNM3 DOCK8 DSCAM EEF1A1 EEF2 EGFL7 EHD1 EIF2AK1 EIF2B3
EIF3B EIF3D EIF3H EIF5B EIPR1 ELK4 ELOF1 ELOVL6 ELP2 EMSY EPB41 ERC1 ESYT2 EVL EXOC4 EXT1 EYA3 EZR FAM177A1 FAM20B FAM89A FARS2 FBXL17 FBXL20 FBXO21
FGF13 FKBP15 FNBP1 FNIP1 FOXP1 FRYL FTL GAB2 GABRG3 GALK2 GDAP2 GNAI3 GOLGA3 GOLGA4 GRB2 HAUS2 HBG1 HDLBP HEATR5B HIP1 HIPK2 HIRA HLA-E HM13 HMBOX1
HMG20A HMGCR HMGCS1 HNRNPA2B1 HNRNPR HSPG2 IBTK IDI1 ILF3 INSIG1 INTS6 INTS7 IQGAP1 IST1 ITFG1 JPT2 KANSL3 KAT6A KHDC1 KIAA1328 KIF3B KLHL20 KLHL24 KMT2D KMT2E
KPNA6 LAPTM5 LARP4B LETMD1 LGR4 LIN52 LIN54 LMBR1 LMNA LNPK LRBA LRCH1 LRP8 LRRC58 LRRC8B LTBP1 LTN1 MACO1 MAD1L1 MAN1A1 MAP2K1 MAP3K1 MAP3K14 MARCHF3 MARCHF7
MBNL1 MBNL2 MBOAT7 MCU MDH2 MDN1 MED13 MED23 MED4 METTL15 MGME1 MICAL2 MINDY3 MIPOL1 MMAB MORN4 MSH2 MSI2 MUSK MYH10 MYL4 MYO1D MZT2A NBEAL1 NDUFS1
NDUFS5 NEDD4 NEK4 NFATC3 NFIX NIPBL NMU NOA1 NPEPPS NQO2 NSMCE2 NSUN6 NUP153 NUP214 NUP54 NUP62 NUP88 ODR4 OLA1 OTUD4 OTUD5 OXNAD1 P4HA1 PAICS PALS2
PANK2 PCM1 PCNT PDCD2 PDE3B PDE7A PDHX PDLIM5 PDPK1 PDPR PELI1 PFKFB4 PHB2 PHF14 PHGDH PHLPP1 PIEZO1 PIK3C2A PIK3R1 PITRM1 PJA2 PLCB1 PLEC PLEKHA2 PLEKHA5
PLEKHB2 PLIN3 PMS1 POLA2 POLR1D POLR2B PPARGC1B PPFIA1 PPHLN1 PPP1R8 PPP1R9B PPP3CB PPP6R3 PRDX5 PRELID2 PRKAR2B PRKDC PRKRIP1 PRMT7 PROC PROS1 PRPSAP1 PSMD1 PTK2 PTPN4
PUM1 PUM2 PUS7 RAB10 RAB11FIP1 RAB1A RAB4A RAB6A RAB8B RABGAP1L RAP1B RAPGEF1 RBM26 RBM3 RBM38 RBM39 RELN RHBDD3 RHCE RHOT1 RICTOR RINT1 RLF RNASEH1 RNF10
RNF11 RNF138 RNF149 RNF215 RNF24 RNGTT RPL3 RPL32 RPL35A RPL36 RPL6 RPRD2 RPS19 RPS20 RPS21 RPS29 RPS3 RPS6 RPS6KA3 RRP36 RSL1D1 RSRP1 RSU1 RTL10 RUNX1
SAP30BP SBNO1 SCAF11 SCARB1 SCD SCFD2 SEC23A SEC63 SELENOI SF3B3 SFMBT2 SGPP1 SHC1 SHQ1 SIRAL2 SLC16A1 SLC17A5 SLC19A1 SLC35D4 SLC44A5 SLC9A8 SLF2 SMAD3 SMG7 SMIM8
SMYD3 SND1 SNRNP70 SOD2 SON SORBS1 SORCS1 SORT1 SPNS1 SRP54 SRPK2 SRSF4 SSR2 ST3GAL2 ST6GAL1 ST8SIA6 STARD7 STIM1 STK17A STK40 STMN1 STON2 STRN3 STXBP5 SUCO
SUMO2 SUPT6H TAC4 TACC1 TAF3 TAFA2 TANGO2 TARBP1 TARS2 TBC1D22B TBCE TBK1 TCEA1 TCF7L2 TEAD1 TENM1 TESK2 TFR2 TGOLN2 THADA THRAP3 THRB TM9SF2 TM9SF3 TMED5
TMEM109 TMEM117 TMEM135 TMEM41B TMOD3 TNIK TNRC6B TPGS2 TPST2 TPT1 TRAPPC12 TRAPPC9 TRIM33 TRIM66 TRPC4AP TTC17 TTC28 TXNDC16 TYW1B UBE2Q2 UBE4B UBR2 UBR4 UBR5 UGGT1
UGP2 UHMK1 ULK4 USP53 USP8 VCP VIM VIRMA VMP1 VPS13B VPS13C VPS13D VPS8 VTI1A VWDE WAPL WASL WDFY1 WDHD1 WDR4 WDR59 WDR73 WIPF2 XKR3 XPO1
XRRA1 YES1 YIPF4 YIPF5 YWHAB ZBTB38 ZC3H3 ZCCHC17 ZCCHC7 ZDHHC17 ZFYVE9 ZHX3 ZKSCAN1 ZMYM4 ZNF207 ZNF217 ZNF496 ZNF566 ZNF652 ZNF655 ZNF7 ZNF770 ZNF800 ZSWIM8 ZYG11B

Down-regulated or lower (497):
FOXK1, PSMB7, CTNNA1, TNPO3, SPC25, OSBPL8, GATAD2A, LOC112694756, TTF2, VAV1, FANCI, TNFAIP8, PIGU, SLC38A1, NUP58, FBXO5, ATP6V0A2, RANBP9, QSOX1, FNDC3A, MAP2K2, SLC6A6, DIAPH1, ZNF609, BRCA1,
EPRS1, HS2ST1, TRAM1, RHOH, DNAJC5, PARD3, MYO3B, RBM6, ROCK1, SERBP1, KRT8, ITCH, NACC1, AHNAK, BLM, KIF13A, CTDSPL2, TPP2, TIMP1, ORC5, FASTKD1, PRRC2C, RPL23, NCAPG2, HIVEP1,
SUSD1, CPED1, FAM171A1, SEC14L1, USP34, ATAD5, UBE2L3, IMMT, PSMA1, PIK3CA, SYNGR2, ARHGEF3, CDC25C, SASS6, HDAC1, RCOR1, HEATR1, PAFAH1B1, LARS2, SUZ12, NR2F6, DPM1, CBL, SARS2, SLC2A3,
STXBP4, PRKCA, AHI1, PSMD5, ANKRD17, GFOD1, ZBTB35, CMSS1, ADGRB3, POLR1A, ENTPD5, DNAH14, P3H1, PTBP1, NUDC, UBE2J2, WDR26, DGKD, SERINC5, RPS5, FNBP4, ANKRD11, USP48, NAV1, NSD2,
XPR1, KATNBL1, TYW1, LMNB2, DENND1A, SAE1, SUPT3H, SBF2, RPS18, NSD1, CBR4, KHSRP, SLC25A21, FHIT, SRP72, CUX1, MYO1E, ARID2, TIAM2, EEFSEC, KSR1, SIPA1L1, CDR2, AAK1, UBAP2,
IPO9, ZFPM2, NFATC2IP, WWOX, ESCO1, FKBP5, BRD4, CYFIP1, SCAF8, EPB41L5, RANBP10, FLOT2, SUPT16H, SEPTIN6, EIF4G3, EVI5, ZFAND3, MIB1, TAF15, RORA, IL23R, SCMH1, MGRN1, ZDHHC3, CASK,
ZNF106, MAPKBP1, FANCA, YWHAQ, NBAS, PARVB, ZNF431, RAB11FIP3, ARHGAP17, KLHDC4, TANK, OSBP, KMT2A, TXNRD1, TAOK1, CDC27, PIP4K2A, VPS13A, TFCP2, TRIM24, KIF2A, GTF2B, CASS4, TCF3, ABCC4,
PEX14, MAP3K20, PHACTR2, SMURF1, ECPAS, ELOVL5, CCNI, BBX, HAX1, ITGB3BP, TNRC6A, PCF11, ABO, MKI67, SPIRE1, RAB3GAP2, SPTBN1, UBAC1, DHX15, RBL1, SNRNP40, EZH2, ATAD2B, TBC1D14, TYK2,
FAM120B, RSBN1L, SLK, URB1, KIAA1958, SIPA1L3, AKAP9, GLUL, UBE3C, BTNL9, DNAJC9, MEIS2, ENSA, VEGFB, YDJC, KIF2C, TFRC, NUP155, FAM133B, TRAF3, CEP135, PRKRA, GAPVD1, NT5DC1, MTHFR,
SIK3, GRAMD1A, NUP188, ANKRD27, STAT6, DLGAP3, BPTF, MAML2, HBZ, RHD, CCNY, SCAI, KDM1A, LRIF1, TPI1, FBXO17, NALF1, AFDN, ATP5F1B, CDKAL1, NFAT5, PRKD3, UBAP1, BCOR, WASF2,
NFYC, SMAP1, CENPF, TBC1D5, KDM5B, RCC1L, TP53, MRTFB, PLCL1, COPS5, LDAH, UBE2D3, ATP6V0A1, TRPS1, SLC30A6, CLTC, SCLT1, FAM222B, SP3, REPS1, ZNF367, HMOX2, RANGAP1, ZNF318, CGGBP1,
U2SURP, NACA, DMXL1, SLC39A11, SNRPB, SSBP2, LRCH3, RTN4, TUBB, G3BP1, TNRC18, FAM193A, RBM14-RBM4, THOC2, EIF1, GIPR, IKBKB, PHF21A, RAD23B, RFX7, HADHA, RNF8, PNISR, RHOBTB3, ARFGEF1,
RRM1, FAR1, LDHA, FBXO28, STYXL1, SDC3, RCL1, USP32, NCOR1, RPL11, CERS6, AP3B1, POLA1, KDM3B, CSNK1A1, MACC1, GART, REEP3, WRN, MED15, ZMIZ1, STK24, ITGA5, SLC25A42, BACH2,
NAA25, DEK, HACD3, PRKCB, GTF3C2, CMIP, CREBBP, P4HB, PCSK9, SCAND3, KANSL1, GABPB1, ZNF33A, NCALD, MGA, ADGRE5, ELF2, TSPAN5, PPP6R2, POLR1B, ARHGAP24, PI4KB, RBM19, JMJD1C, TBC1D31,
ACBD6, CLIP1, TPM4, EIF2AK3, ACOX1, UIMC1, HSCB, SMG6, BICD2, TBL1X, SAMSN1, N4BP2L2, ARHGAP11B, PSME4, DDI2, MYO18A, CNOT1, FCHO2, FBXO42, TRAK1, WARS1, ALMS1, OXCT1, CAPZB, CNOT10,
DAG1, TOX4, CLCN3, MACROH2A1, ABCC5, DCP2, MAP4, MASTL, ROCK2, NUP210, TRIM27, ZNF83, NVL, NCAPD2, ABL2, BLVRA, IGF2R, ZDHHC13, EXO1, MFHAS1, AGO3, RNF216, SETD2, TAF1, KIF14,
ACACA, PPIG, ZNF644, TMBIM6, SCN9A, C2CD5, SLC12A6, DDX50, UNC13D, RIPOR3, GLYR1, TLE5, KTN1, CHD7, MTCL2, HLCS, SFTPA2, RCC1, SEL1L3, EEF2K, TNPO2, DIAPH3, ACSL4, CRADD, BCL2L13,
ERGIC1, ACADM, SYNRG, FNIP2, ACTN4, SEMA3A, FAF1, MORF4L2, CEP192, JAK1, ARHGAP5, ARID3A, ATAD2, CTPS1, FASN, LYN, UPF3B, BRI3BP, NRDC, RERE, GON4L, USP6NL, SLC5A3, DCHS2, HNRNPU,
MCM10, PGK1, PRKAA1, COA1, ZEB2, NPTN, TFF1, DLK1, SFPQ, AMBRA1, HSP90AA1, ZNF169, S100PBP, TTC7B, MRTO4, ATL3, RBM20, QKI, BCAT1, TET3, PICALM, B4GALT5, CAPN1, RHOA, ANK1,
HERC2, SLC22A4, STAG2, HSP90AB1, MAPK14, GCLC, MTREX, GPATCH8, RNF168, GPC5, SNX9, TBX18, SPOP, PUM3, PSME3IP1, CLIP2, CCDC18, SLC25A43, LSM14A, SLC20A2, VCL, SMARCC1

Gene set: K562 MK-5108 10NM 24H
